Gene set: Capivasertib_HS-578T
Species: Homo sapiens
Database: Harmonizome dataset Tahoe Therapeutics Tahoe 100M Perturbation Atlas
Description: Capivasertib perturbation in HS-578T cell line (Tahoe Therapeutics)
Set type: drug perturbation
Association: gene-drug perturbation associations by differential expression of gene following drug perturbation
Measurement: gene expression by RNA-seq

Increased expression (100):
- FN1 (fibronectin 1)
- COL6A3 (collagen type VI alpha 3 chain)
- TRIO (trio Rho guanine nucleotide exchange factor)
- SPOCK1 (SPARC (osteonectin), cwcv and kazal like domains proteoglycan 1)
- FNDC3B (fibronectin type III domain containing 3B)
- MYH9 (myosin heavy chain 9)
- EXT1 (exostosin glycosyltransferase 1)
- HIVEP2 (HIVEP zinc finger 2)
- ATP13A3 (ATPase 13A3)
- ZFAND3 (zinc finger AN1-type containing 3)
- ITGA5 (integrin subunit alpha 5)
- CADM1 (cell adhesion molecule 1)
- SOD2 (superoxide dismutase 2)
- PTK2 (protein tyrosine kinase 2)
- RASA2 (RAS p21 protein activator 2)
- CD44 (CD44 molecule (IN blood group))
- MRTFA (myocardin related transcription factor A)
- NAV2 (neuron navigator 2)
- GRB10 (growth factor receptor bound protein 10)
- HMGA2 (high mobility group AT-hook 2)
- PICALM (phosphatidylinositol binding clathrin assembly protein)
- FMNL2 (formin like 2)
- LPP (LIM domain containing preferred translocation partner in lipoma)
- WWTR1 (WW domain containing transcription regulator 1)
- PDLIM5 (PDZ and LIM domain 5)
- CDH13 (cadherin 13)
- SHB (SH2 domain containing adaptor protein B)
- SMAD3 (SMAD family member 3)
- LAMC1 (laminin subunit gamma 1)
- ANKRD11 (ankyrin repeat domain 11)
- PDE10A (phosphodiesterase 10A)
- ELL2 (elongation factor for RNA polymerase II 2)
- PLEC (plectin)
- UBR5 (ubiquitin protein ligase E3 component n-recognin 5)
- SPAG9 (sperm associated antigen 9)
- APP (amyloid beta precursor protein)
- CLIC4 (CLIC family member 4)
- CAMTA1 (calmodulin binding transcription activator 1)
- DPYSL3 (dihydropyrimidinase like 3)
- GSK3B (glycogen synthase kinase 3 beta)
- NKAIN3 (sodium/potassium transporting ATPase interacting 3)
- JARID2 (jumonji and AT-rich interaction domain containing 2)
- KLF7 (KLF transcription factor 7)
- MBNL1 (muscleblind like splicing regulator 1)
- MSN (moesin)
- ZSWIM6 (zinc finger SWIM-type containing 6)
- KMT2E (lysine methyltransferase 2E (inactive))
- AHNAK (AHNAK nucleoprotein)
- ADAM17 (ADAM metallopeptidase domain 17)
- MYO10 (myosin X)
- FAT1 (FAT atypical cadherin 1)
- GNB1 (G protein subunit beta 1)
- FLNA (filamin A)
- MTSS1 (MTSS I-BAR domain containing 1)
- SLC4A7 (solute carrier family 4 member 7)
- RIGI (RNA sensor RIG-I)
- DENND5A (DENN domain containing 5A)
- ALCAM (activated leukocyte cell adhesion molecule)
- VEGFC (vascular endothelial growth factor C)
- VMP1 (vacuole membrane protein 1)
- ZNF292 (zinc finger protein 292)
- KIF1B (kinesin family member 1B)
- BNIP3L (BCL2 interacting protein 3 like)
- KMT2C (lysine methyltransferase 2C)
- RICTOR (RPTOR independent companion of MTOR complex 2)
- KDM6A (lysine demethylase 6A)
- TNKS (tankyrase)
- TFG (trafficking from ER to golgi regulator)
- VCL (vinculin)
- DYRK1A (dual specificity tyrosine phosphorylation regulated kinase 1A)
- MAP4K4 (mitogen-activated protein kinase kinase kinase kinase 4)
- ATP2B4 (ATPase plasma membrane Ca2+ transporting 4)
- LTBP1 (latent transforming growth factor beta binding protein 1)
- SPTBN1 (spectrin beta, non-erythrocytic 1)
- TSC22D2 (TSC22 domain family member 2)
- TNFRSF10B (TNF receptor superfamily member 10b)
- ST3GAL1 (ST3 beta-galactoside alpha-2,3-sialyltransferase 1)
- COG5 (component of oligomeric golgi complex 5)
- NAV1 (neuron navigator 1)
- COL6A1 (collagen type VI alpha 1 chain)
- ANKRD17 (ankyrin repeat domain 17)
- PTPN12 (protein tyrosine phosphatase non-receptor type 12)
- RBFOX2 (RNA binding fox-1 homolog 2)
- NOTCH2 (notch receptor 2)
- UBA6 (ubiquitin like modifier activating enzyme 6)
- ELOVL5 (ELOVL fatty acid elongase 5)
- KPNA4 (karyopherin subunit alpha 4)
- KCNMA1 (potassium calcium-activated channel subfamily M alpha 1)
- RLF (RLF zinc finger)
- SAMD4A (sterile alpha motif domain containing 4A)
- RUNX1 (RUNX family transcription factor 1)
- COPA (coat protein complex I subunit alpha)
- HIP1 (huntingtin interacting protein 1)
- TRAM2 (translocation associated membrane protein 2)
- VPS13B (vacuolar protein sorting 13 homolog B)
- MED13L (mediator complex subunit 13L)
- TNIP1 (TNFAIP3 interacting protein 1)
- AKT3 (AKT serine/threonine kinase 3)
- PPP3CC (protein phosphatase 3 catalytic subunit gamma)
- CDH11 (cadherin 11)

Decreased expression (100):
IGFBP3, VIM, HSP90B1, TIMP3, IER3, NDRG1, TMSB10, FTL, HSPA5, TPM4, SPARC, MARCKS, F3, PTMA, COL1A2, RPL35A, GAPDH, RPS8, EIF1, STC1, CXCL8, LMAN1, CALR, RRBP1, LGALS1,
MTDH, ZBTB20, COL1A1, S100A9, SERPINE1, S100A6, CAVIN1, RPS6, PSD3, UBC, KPNB1, ADAMTS6, SERPINE2, TMEM158, GNAS, RPLP1, CALM1, VCAN, LOX, B2M, ZMYND8, HLA-B, HSPA9, RACK1, S100A10,
LIMS1, ARL4C, GOLGB1, AKAP9, GBE1, TPT1, PNRC1, TMSB4X, IFITM3, IL6, VDAC1, SELENOK, EIF2S2, BTG1, RPL8, GJA1, SMC4, RPS24, RPS27A, SOX4, PDIA3, CANX, PSMA7, SEC61G, ABCA1,
DPYD, MORF4L2, TMED9, RPL23, LOXL2, NUCB2, LMNA, ARFGAP3, TIMP1, YWHAB, COPB2, RPS19, ITGB1, MXI1, GOLGA4, ATF4, TGFBI, ADM, MYADM, SUPT3H, CCDC91, SCD, CD63, ABI3BP, RPL31
